Set: RNF40 KD human GSE38173 sample 1381
Species: Homo sapiens
Database: Enrichr library Gene Perturbations from GEO
Study: GSE38173
Set type: genes differentially expressed after knockdown, knockout, mutation or overexpression of the named gene
Resource: http://www.ncbi.nlm.nih.gov/geo/

Up-regulated or higher (275):
ABCC2, ACTA2, ACTG1P4, ACTG2, ADM, ADPRM, AEN, AFF4, AKAP17A, AKIRIN1, ANKRD10, ANP32E, ANXA6, APCS, ATAD1, BAMBI, BCAR3, BCL3, BCL6, BCL7B, BFAR, BMP6, BRD2, BRPF3, BTG3,
CABLES1, CASP14, CBLB, CCL20, CCL3, CCL3L1, CCL3L3, CDC42EP2, CDCA7L, CDK11A, CDK2AP2, CDK6, CDKN1B, CDR2, CDS2, CEP57, CES1, CHST2, CHSY3, CNTFR-AS1, COIL, COPB1, CORO1C, CRELD2, CSF2,
CSF3, CSRP1, CUL2, CXADRP3, CXCL1, CXCL2, CXCL6, CXCL8, CYB5R4, CYLC2, CYP4B1, DAPK3, DCN, DCUN1D3, DDIT3, DDIT4, DERL2, DNAJB11, DNAJB4, DNAJB9, DSE, EHD1, EHD4, EIF2AK3, EIF3I,
EIF4A2, ENTPD7, ERF, ESM1, ETS1, FAM95B1, FAR1, FBXO34, FDXACB1, FERMT2, FMR1, FNDC3A, FOSB, G0S2, GADD45A, GAS1, GAS6, GDF15, GEM, GOLGA4, GOLGA5, GPATCH3, GRAMD2B, HEG1, HIVEP2,
HLA-E, HMGXB3, HSP90B1, HSPA5, HYAL6P, ID3, IER3, IL1A, IL1B, IL6, IRAK2, IRF1, KHDC4, KLF2, KLF3, KLF6, KLHL15, KRT81, KRTAP4-12, LMCD1, LOC100506136, LOC101927067, LOC101928858, LOC283440, LRCH2,
LRPAP1, LY75, LYSMD3, MAFF, MANF, MED30, MIR1275, MIR1471, MIR302C, MIR345, MIR373, MIR595, MIR877, MIS12, MMP1, MRGPRX4, MSC, MTMR4, MTOR, MYDGF, MYLIP, NAALAD2, NAB1, NCOA6, NFIL3,
NFKB1, NFKBIA, NFKBIB, NFKBIE, NFKBIZ, NINJ1, NQO1, NR4A2, NUCB2, PAPPA, PAPSS2, PAWR, PCNX4, PDIA4, PDLIM5, PDZD4, PFDN2, PHB2, PI3, PIM3, PNO1, PNRC1, POM121C, POTEE, PPID,
PPP1R15A, PPP1R3C, PPRC1, PRDM4, PRIM2, PRMT1, PSMB7, PTGS2, PTPN1, PTPRF, PTX3, PWWP2A, RAD54L2, RHOB, RIOK2, RIPK2, RND3, RPS3, RSBN1L, RUSC2, SAT1, SC5D, SDC4, SDF2L1, SEL1L,
SELENOK, SELENOS, SEMA4F, SERPINB2, SHARPIN, SIX4, SLC11A2, SLC25A24, SLC25A6, SLC33A1, SLC35B1, SLC39A14, SLC39A8, SLC3A2, SLC5A1, SLFN11, SMYD2, SNHG3, SNORA12, SNORA70, SNORA73B, SNORD102, SNORD116-27, SNORD35B, SNORD63,
SNRNP48, SOD2, SQSTM1, SRPK1, SURF4, SYNE3, TAF1D, TAL1, TAP1, TBC1D10A, TBK1, TIMP2, TIPARP, TKT, TMCO1, TMED5, TMED7, TMEM53, TMEM87A, TNF, TNFAIP3, TNFAIP6, TP53BP2, TPM3, TRIM16L,
TWNK, UGT1A3, UIMC1, UNC5C, USO1, USP36, UTP15, VASN, WDR45B, WIPI1, WWC1, XBP1, YJU2B, ZBTB43, ZC3H12A, ZC3H12C, ZC3H7A, ZDHHC8, ZNF148, ZNF324B, ZNF512B, ZNF705B, ZNF804A, ZNF812P, ZSWIM6

Down-regulated or lower (325):
AAMDC, ACAA2, ACP2, ACTMAP, ACTRT1, ADM2, AHSA2P, AHSP, AIMP2, ALG9, ANGPTL4, ANPEP, APBB1IP, APEX2, APH1B, APMAP, APOD, ARHGEF40, ARL4D, ARL6IP1, ARPIN, ASPM, ASXL1, ATP6V0E2, ATP6V1H,
BBLN, BEGAIN, BGLAP, BLMH, BOLA1, BUB1B, C1orf54, C1QTNF5, CAD, CAMK2N1, CASC3, CCDC106, CCN2, CCNB1, CCNB2, CDC20, CDC25B, CDCA3, CDKN3, CEP295, CHRNA5, CISD1, CIT, CITED4, CLEC11A,
CNPPD1, COA8, COG2, COL1A1, COL1A2, COL3A1, COL5A1, COL5A2, COPZ1, COPZ2, COX14, CPT2, CRIPT, CRISP2, CSTF2T, CTXN1, CYB561A3, CYBA, CYGB, CYP1B1, DCAKD, DDX10, DEMA1, DHRS4-AS1, DND1,
DOLK, DUSP19, DYNC2I2, E2F1, ECI1, EDNRA, EEF1AKMT1, EFNB2, ELAPOR2, ENG, ENO1-AS1, EPHA2, ERGIC1, ETV5, FABP5P3, FAM241A, FAM86DP, FAM89B, FHOD1, FNDC4, FOXQ1, FRMD7, G6PC3, GADD45B, GADD45GIP1,
GALK1, GALNT2, GCLM, GID8, GJA1, GNG5, GNG7, GNRHR, GP9, GPAM, GPT2, GPX7, GSTO2, GTF2H5, H1-2, H2AJ, H2BC12, H4C12, HDDC3, HDHD2, HDHD3, HIKESHI, HLA-DPA1, HMGCL, HNRNPA3,
HNRNPH3, HOXB5, HSPA1B, ID1, IDH2, IFI44L, IFNA1, IFT46, IGF2BP1, IGFBP3, IGFBP4, IGFBP6, IKZF1, IPCEF1, IRF2BPL, IRF9, IRX6, ITCH-IT1, ITGA10, JARID2-AS1, JMJD4, KCNJ2, KCTD12, KCTD3, KDM3B,
KIAA0408, KIDINS220, KIF11, KIF20B, KIF2C, KLF7, KLHDC3, KLHL27, KLHL28, KRTAP2-3, LDAH, LDLRAD3, LDOC1, LMBR1, LOC100128288, LOC101927166, LOC101929625, LOC441455, LOXL1, LOXL4, LRFN4, LRRFIP1, MAD2L1, MAGT1, MAPRE1,
MARCKSL1, MARF1, MAT2A, MED20, METTL27, MFSD1, MIMS2, MINDY1, MINPP1, MIR1224, MIR1915, MKX, MLLT11, MRPL40, MS4A13, MSN, MSRB2, MT1M, MT1X, MYL6B, NAA38, NACC1, NAT14, NAV1, NAXE,
NCOA7, NDE1, NFIX, NICOL1, NID2, NLRX1, NME4, NPR2, NR2F1, NREP, NRP1, NRXN2, NT5DC2, NUPR1, P3H3, PAQR8, PCOLCE, PHOX2A, PIGM, PIGV, PIH1D1, PIMREG, PLAC9, PLD1, PLK1,
PLSCR3, PMVK, POC1A, POLA2, POLR2A, PP14571, PRKAG1, PRMT6, PRR4, PRRX2, PRSS23, PSMG2, PSPH, PTGES, PTGFRN, PTGR2, PTMS, PTTG3P, PYGB, RAB11A, RAB18, RAB1B, RDH5, RGL1, RGS2,
RGS4, RMDN3, RNA28S5, RNF40, RPA2, RPL23A, RUMY4, S100A16, S100A3, SACK1D, SAMD1, SCD, SDSL, SEMA3E, SH3BGRL3, SHROOM4, SIAE, SLAMF8, SLC16A3, SLC20A1, SLC34A1, SLC35B2, SLC38A5, SLC7A5, SLITRK5,
SMIM7, SNHG9, SNORA10, SNORD100, SNORD55, SOX9, SPARC, SPIB, SPIN4, SRSF7, STAMBPL1, STAT5A, STC1, STIL, SUMF2, SYNCRIP, TAF15, TAS1R3, TBPL1, THAP10, THBS1, THBS2, THBS3, TMEM119, TMEM150A,
TMEM179B, TMEM223, TMEM250, TMEM42, TRAPPC1, TRIM65, TSC22D4, TSHZ1, TUG1, UBE2T, UBL3, USE1, WDR25, WNT4, ZCCHC3, ZFP36, ZNF227, ZNF304, ZNF358, ZNF512, ZNF608, ZNF646, ZNF773, ZNF785, ZNF860
